Organism: Mus musculus
Source: Enrichr library Gene Perturbations from GEO
Set type: genes differentially expressed after knockdown, knockout, mutation or overexpression of the named gene
Resource: http://www.ncbi.nlm.nih.gov/geo/

Up-regulated or higher (322):
Gtf2h1, Cops6, Tnpo2, Mcm3, Cct7, Srm, Cdca7, Uqcrc1, Snx3, Utp20, Nelfe, Prune1, Glrx3, Slc25a39, Msh2, Ranbp3, Aimp2, Sumo3, Qars1, Supt5, Odc1, Rps10, Pfkl, Ca2, Cse1l,
Gpn1, Nucleolin, Arf1, Epn2, Raf1, Usp10, Ubap2, Actn4, Erh, Nckap1, Nav2, Zmiz2, Supt6, Hspe1, Mybbp1a, Sf3a1, Kdm3a, Phb2, Set, Rpl27a, Pml, Pptc7, Rps17, Hspa9, Txnrd1,
Rfc5, Atp5f1a, Cox7a2l, Erdr1x, Nt5dc2, Morf4l2, Ccnb1, Eef1a1, Prdx6, Adsl, Smarca4, Krt8, Prpsap1, Jarid2, Ddx47, Marcksl1, Pla2g6, Smarcb1, Ybx3, Ndufv1, Slc3a2, Zfand5, Lsm14a, Xpo7, Mta2,
Jund, Prdx6b, Nomo1, Rpl5, Rrm1, Bok, Skic8, Rpl28, Clpp, Hbs1l, Ssr2, U90926, Rrs1, Fkbp1a, Cars1, Dscaml1, Fasn, Tsr1, Nsun2, Cnn2, U2af2, Ssrp1, Pcid2, Nars1, Nup85,
Apoe, Akr1a1, Vars1, Mov10, Ehmt2, Ilf3, H2ac6, Adgrl1, Pabpc1, Ddx56, Brk1, Polr2l, Gpi1, Dus1l, Llgl2, Thrap3, Ywhaq, Dpp3, Rfc2, Lgals1, Gab1, Pmm1, Rars1, Itgb1, Pum3,
Atp6v0c, Cog6, Eif1, Hdac6, Hmces, Rsl24d1, Rac1, Las1l, Fkbp4, Eif3l, Gnai2, Gar1, Polr2j, Ubtf, Trim25, Acly, Tgfb1i1, Mark2, Rpl36, Ran, Gars1, Rpl21, Ppa1, Fth1, Gpd2,
Cul1, Eif2b1, Coro1c, Ddb1, Nup62, Ctbp2, Ccnd3, Hdlbp, Snrpb, Rpl19, Nfya, Atp5if1, Tmsb10, Sparc, H2-T18, Sppl3, Chd4, Srsf9, Sec61a1, Cyth2, Tpm1, Tdg, Ppp2r5c, Phc1, Snrpc,
Aco2, Tcea1, Clta, Klf5, B4galt1, Rpl13a, Dnajc8, Eif4a3, Rpl18, Slc25a4, Srrt, Rnf7, Ier2, Anxa11, Mapk6, Rpl3, Mapk14, Mars1, Cnot1, Epop, Nisch, Flnb, Bola2, Tubb5, Bcat1,
Ifitm3, Ice1, Mrpl17, Ddx39b, Wars1, Gbx2, Morf4l1, Nop10, Cs, Mcm7, Polr2m, Actg1, Gldc, Hgs, Rps18-ps6, Dstn, Mdh2, Anp32b, Snx4, Rpa1, Vcp, Kat2a, Slc7a7, Gps1, Srrm1,
Gfer, Emg1, Ahcy, Tcof1, Ap3d1, Vps41, Rps3, Tuba1a, Polr2e, Ubp1, Mcm10, Rbm14, Psmd7, Cct3, Fgf4, Rpl10, Ctnna1, Hspa8, Rps11, Rpl7a, Kif5b, Myl12a, Eef1akmt1, Hk1, Psmd13,
Actr3, Cdk1, Cd99, Rbbp7, Plp2, Eif3k, Gart, Aifm1, Cpsf4, Dusp1, Psma7, Grk6, Mef2d, Nop16, Rplp0, Mbd3, Prpf8, Selenof, Eif3d, Ubc, H2az2, Sec16a, Kif11, Cyb5r3, Cct5,
H19, Cd63, Mrpl24, Atp5f1c, Tomm7, Sod1, Ranbp1, Pcbp1, Lamp1, Ubr7, Rps26, Cox7c, Ndufs2, Rbbp4, Atox1, Snrpd2, Itpk1, Ywhag, Rps28, Uqcr10, Aass, F11r, Gng3, Xpo6, Carm1,
Hsp90ab1, Park7, Nr4a1, Psmb5, Ldha, Anapc11, Rad21, Nutf2, Ppm1g, Sae1, Cds2, Gsk3a, Cdkn1c, Capzb, Bzw2, Lsm7, Cdc20, Rab24, Abcf1, Uba2, Uba1, Eif3j1

Down-regulated or lower (278):
Aard, Abce1, Actb, Adh5, Ak4, Akirin2, Alyref, Amd2, Arf4, Arl1, Armc1, Arpc3, Arxes2, Asns, Atp5mk, Atp5pf, Azin1, Basp1, Bex1, Bex4, Bnip3l, Bsg, Btf3, Cacybp, Calm1,
Calm2, Calu, Cbfb, Cbx5, Ccnb2, Cct4, Cd164, Cfl1, Chchd10, Chordc1, Ciao1, Cks2, Clk1, Clptm1, Cops2, Cops5, Cox5b, Cox7a2, Cript, Ctnnb1, Cul3, Dbi, Dbnl, Ddah2, Ddit4,
Ddx3x, Ddx5, Dek, Dhx36, Dhx9, Dnaaf10, Dnajc7, Dnajc9, Dnttip2, Dynll1, Dynll2, Eef1d, Eif1ad4, Eif2s1, Eif4a2, Elavl1, Elovl5, Emd, Enah, Erv4, Esd, Erf, Etf1, F2rl1, Fam76b, Fam98a,
Fbxo15, Fkbp8, Fscn1, Ftl1-ps2, Fyttd1, G3bp2, Gapdh, Get3, Gm11353, Gm2889, Gm3724, Gm6570, Gm7775, Gnl3, Gnpnat1, Gpn3, Gtpbp4, H2ax, H2az1, H3f3b, Hat1, Hells, Hikeshi, Hint1, Hmgb1,
Hnrnpa2b1, Hnrnph1, Hsp90aa1, Hsp90b1, Id1, Ier3, Ifrd1, Imp3, Igfbp2, Il27ra, Kmt5a, Kpna3, Krr1, Krtcap2, Laptm4a, Lbr, Lmnb1, LOC100045848, Lrrc58, Lsm3, Lsm8, Luc7l3, Manf, Mat2a, Mcl1,
Meg3, Mfge8, Mrpl13, Mrpl35, Mrpl52, Mrps14, Mt1, Mt2, Mtf2, Ndufa7, Ndufb5, Ndufb8, Ndufs1, Npm1, Nr0b1, Nras, Nucks1, Orc6, Pabpn1, Pafah1b1, Parg, Pcbp2, Pdcd5, Pdia3, Pdia4,
Pfdn6, Pgk1, Pias2, Pkm, Pold2, Polr2a, Polr2g, Pomp, Pou5f1, Ppdpf, Ppia, Prdx1, Prmt1, Psat1, Psip1, Psma2, Psma3, Psma4, Psma5, Psmb3, Psmb7, Psmc6, Psmd6, Psme3, Ptges3,
Ptma, Ptms, Ptp4a1, Pum2, Qki, Rack1, Rbm17, Rbm4b, Rbpms, Rest, Rhoa, Rnf5, Rpl13, Rpl27a-ps4, Rpl37, Rpl7, Rplp1, Rps15a, Rps16-ps2, Rps19, Rps2, Rps23, Rps27a, Rps27rt, Rps3a1,
Rps4x, Rps7, Rpsa-ps10, Rraga, Rsl1d1, Samd4b, Sarnp, Septin7, Serp1, Sf3b1, Sf3b6, Sft2d1, Sgk1, Spp1, Sinhcaf, Skp1, Slc2a3, Slc35b1, Slirp, Smc2, Snrpd3, Snrpe, Socs2, Sox2, Sp1,
Spr, Srp68, Srsf2, Srsf7, Ssbp1, Ssu72, St13, Sugt1, Sumo1, Surf4, Swi5, Tbca, Tcstv2c, Tcstv3, Tfpi, Thbs1, Tial1, Timm17a, Timm23, Tle5, Tmed7, Tmed9, Tmem165, Tmem167, Tmem70,
Tmsb4x, Tnpo1, Tpi1, Tpt1, Tra2b, Trnt1, Tuba1b, Tuba3a, Tubb3, U2af1, Ube2g1, Ube2s, Ube2t, Uck2, Unc50, Uqcrb, Vbp1, Vps4b, Wdr1, Ybx1, Yif1a, Ywhaz, Zfp207, Zfp281, Zfp600,
Zfp960, Zfp982

Gene set: Abca1 Heterozygotic knockout (Abca1 +/-) mouse GSE614 sample 1360
Study: GSE614
